Organism: Homo sapiens
Source: CM4AI KOLF21J CRISPRi Gene Perturbation Atlas, Harmonizome

Up-regulated genes (236):
ABCA6, ABCA9, ABCG8, ABHD15, ACKR1, ACTL10, ADAM10, ADGRF3, ALB, AMDHD2, ANGPTL5, ANKRD33, ANXA1, ARHGAP20, ARL5C, AURKB, BCL2L12, BCO1, BLNK, BOD1L2, BRAF, BTG4, BTK, BTNL8, C3orf80,
CAMTA1, CARMIL3, CATSPERZ, CBS, CCDC197, CCR4, CD79A, CELF2, CERKL, CHRNB4, CIB4, CIMAP1D, CLEC7A, CLIC3, CMTM5, CMTM6, COL23A1, COQ5, CPT1B, CSF1, CYP26A1, CYP26B1, CYP4A11, DBH, DCP2,
DCUN1D5, DDX5, DDX53, DGAT2L6, DHFR2, DLK1, DLX6, DND1, DPYSL3, DRD1, DSG3, EBLN1, EDDM3A, ENDOD1, ENY2, EOMES, EPX, ERCC5, FAM3D, FCN1, FER1L6, FNDC7, FOXA1, FYB1, G6PC1,
GBP4, GDF6, GIMD1, GJA4, GLOD5, GLYATL1B, GLYATL3, GPR179, GPR62, GPR78, HLA-DOB, HLA-DPA1, HLA-DRB5, HNF1B, HOPX, HSPB6, IFIT1B, IFITM5, IGFL2, IL1A, IL1R2, IL40, INPP5E, INSRR, ISL1,
ISLR2, ITGB3, ITGB7, ITK, IZUMO4, KCNK10, KCNN4, KCTD11, KLHL6, KLK14, LCT, LMOD3, LOC124906010, LURAP1, LY6K, MAGEB17, MATN4, MBOAT4, MEF2C, MEIOSIN, MEIS1, MGP, MKRN3, MLC1, MLXIP,
MOBP, MPP4, MRPL17, MRPS34, MTBP, MTMR11, MUSK, MYH7B, MYOM3, NAIP, NAT1, NDST4, NKX3-1, NKX6-3, NMUR1, NOG, NOTCH3, NPIPB8, NTF3, NUTM2D, OAZ3, OLFM1, OR14A2, OSBPL1A, PALMD,
PARD3, PCDHGA3, PCDHGB4, PDRG1, PDYN, PDZD7, PHACTR3, PIP, PLEKHH2, PLVAP, PNMA8B, POTEE, PPP1R3G, PRDM8, PROX2, PROZ, PRRX1, PRSS33, PTH1R, PTTG1IP, RASSF3, RASSF9, REM2, RFC5, RHOJ,
RMDN3, ROPN1B, RRP1, RSPO3, RTN2, RTN4RL1, RUMY3, S100A1, SCG2, SHOX2, SIGLEC16, SLC22A9, SLC25A31, SLC25A41, SLC25A5, SLC28A3, SLC5A1, SLC6A20, SLX1A, SMARCAD1, SMIM22, SMIM45, SNX25, SPATA46, SPDYC,
SPHK1, SPINK9, SPMIP1, SPRN, ST3GAL5, TARBP2, TBX5, TGM7, TIGIT, TLDC2, TLR8, TM4SF19, TMEM106B, TMEM176B, TMOD1, TMPRSS11A, TNFRSF4, TP53I11, TPPP3, TRAPPC3, TRIM31, TTC36, TTF2, TTLL8, TXN,
UTS2, VPREB3, VWA3A, WASHC4, WBP2NL, ZBTB8A, ZNF345, ZNF572, ZNF593OS, ZNF648, ZNF831

Silenced gene: CHRNA10
